Organism: Homo sapiens
Source: Enrichr library LINCS L1000 Chem Pert
Set type: genes differentially expressed after treatment with a drug or compound
Resource: https://clue.io/

Up-regulated or higher (40):
CCL25, PAPPA2, BNC2, UBE3B, PTPRC, CD40, PHGDH, DTNA, APBB2, AP3S2, HSP90B1, BBS4, HAVCR1, PKLR, CPNE3, DICER1, MELK, AP2S1, ITGB2, NREP, HSPH1, MCOLN1, CDK16, POLR1C, ZNF586,
JPT2, PTK2B, IGHM, AZGP1P1, S100A13, ISYNA1, PSIP1, HOXA11, GNL3L, MAP3K7, CNPPD1, RALGDS, AMZ2, BSPRY, IQGAP1

Down-regulated or lower (60):
- ACO2 (aconitase 2)
- ACOX1 (acyl-CoA oxidase 1)
- ALDH7A1 (aldehyde dehydrogenase 7 family member A1)
- APOE (apolipoprotein E)
- APOOL (apolipoprotein O like)
- ARHGEF17 (Rho guanine nucleotide exchange factor 17)
- ATXN2L (ataxin 2 like)
- BAD (BCL2 associated agonist of cell death)
- BECN1 (beclin 1)
- CCDC33 (coiled-coil domain containing 33)
- CCDC40 (coiled-coil domain 40 molecular ruler complex subunit)
- CD58 (CD58 molecule)
- CDK13 (cyclin dependent kinase 13)
- CMPK1 (cytidine/uridine monophosphate kinase 1)
- CNOT4 (CCR4-NOT transcription complex subunit 4)
- COPS7B (COP9 signalosome subunit 7B)
- COPS8 (COP9 signalosome subunit 8)
- CPNE3 (copine 3)
- CPNE6 (copine 6)
- CTTN (cortactin)
- DCAF8 (DDB1 and CUL4 associated factor 8)
- DCP1A (decapping mRNA 1A)
- DCPS (decapping enzyme, scavenger)
- DPT (dermatopontin)
- DUSP4 (dual specificity phosphatase 4)
- DYRK2 (dual specificity tyrosine phosphorylation regulated kinase 2)
- GAL (galanin and GMAP prepropeptide)
- GGA1 (golgi associated, gamma adaptin ear containing, ARF binding protein 1)
- HAB1
- IL22RA1 (interleukin 22 receptor subunit alpha 1)
- ITGB3 (integrin subunit beta 3)
- KDSR (3-ketodihydrosphingosine reductase)
- KLHL22 (kelch like family member 22)
- KLHL23 (kelch like family member 23)
- MAPKAPK5 (MAPK activated protein kinase 5)
- MDN1 (midasin AAA ATPase 1)
- MOG (myelin oligodendrocyte glycoprotein)
- NAV2 (neuron navigator 2)
- NR2F6 (nuclear receptor subfamily 2 group F member 6)
- P2RY13 (purinergic receptor P2Y13)
- PLEKHH3 (pleckstrin homology, MyTH4 and FERM domain containing H3)
- PMP22 (peripheral myelin protein 22)
- PMPCA (peptidase, mitochondrial processing subunit alpha)
- PNLIPRP2 (pancreatic lipase related protein 2 (gene/pseudogene))
- PTPN21 (protein tyrosine phosphatase non-receptor type 21)
- QPCT (glutaminyl-peptide cyclotransferase)
- RADX (RPA1 related single stranded DNA binding protein, X-linked)
- RAMP2 (receptor activity modifying protein 2)
- RARB (retinoic acid receptor beta)
- RETREG2 (reticulophagy regulator family member 2)
- ST3GAL6 (ST3 beta-galactoside alpha-2,3-sialyltransferase 6)
- WEE1 (WEE1 G2 checkpoint kinase)
- ZNF473 (zinc finger protein 473)
- ZNF783 (zinc finger protein 783)
- ZNF787 (zinc finger protein 787)
- ZNF79 (zinc finger protein 79)
- ZNF813 (zinc finger protein 813)
- ZNF821 (zinc finger protein 821)
- ZNHIT2 (zinc finger HIT-type containing 2)
- ZNHIT6 (zinc finger HIT-type containing 6)

Gene list: CPC018 SKB 24H-arvanil-10.0
